Organism: Homo sapiens
Source: Harmonizome dataset LINCS L1000 CMAP Signatures of Differentially Expressed Genes for Small Molecules
Set type: small molecule perturbation
Association: gene-small molecule associations by differential expression of gene following small molecule perturbation
Measurement: gene expression by L1000 assay

Increased expression (53):
- STC1 (stanniocalcin 1)
- CAPG (capping actin protein, gelsolin like)
- CCNG2 (cyclin G2)
- SPINK1 (serine peptidase inhibitor Kazal type 1)
- POLD4 (DNA polymerase delta 4, accessory subunit)
- IL1B (interleukin 1 beta)
- CCL20 (C-C motif chemokine ligand 20)
- WDR45 (WD repeat domain 45)
- 1060P11.3
- ACKR3 (atypical chemokine receptor 3)
- DYNLT3 (dynein light chain Tctex-type 3)
- GLRX (glutaredoxin)
- C14orf132 (chromosome 14 open reading frame 132)
- MXI1 (MAX interactor 1, dimerization protein)
- FOXO4 (forkhead box O4)
- S100P (S100 calcium binding protein P)
- RGS2 (regulator of G protein signaling 2)
- IL1A (interleukin 1 alpha)
- TNIP1 (TNFAIP3 interacting protein 1)
- CDKN1A (cyclin dependent kinase inhibitor 1A)
- TPP1 (tripeptidyl peptidase 1)
- HEY1 (hes related family bHLH transcription factor with YRPW motif 1)
- BDKRB2 (bradykinin receptor B2)
- PLAU (plasminogen activator, urokinase)
- WLS (Wnt ligand secretion mediator)
- VEGFA (vascular endothelial growth factor A)
- IRF9 (interferon regulatory factor 9)
- SELENBP1 (selenium binding protein 1)
- TNFAIP3 (TNF alpha induced protein 3)
- ITM2C (integral membrane protein 2C)
- SERINC5 (serine incorporator 5)
- GBP2 (guanylate binding protein 2)
- BEX4 (brain expressed X-linked 4)
- PBXIP1 (PBX homeobox interacting protein 1)
- MYO1D (myosin ID)
- TNFRSF21 (TNF receptor superfamily member 21)
- MTMR11 (myotubularin related protein 11)
- NFKBIA (NFKB inhibitor alpha)
- VGLL4 (vestigial like family member 4)
- PCK1 (phosphoenolpyruvate carboxykinase 1)
- CD55 (CD55 molecule (Cromer blood group))
- SAT1 (spermidine/spermine N1-acetyltransferase 1)
- C2CD2 (C2 calcium dependent domain containing 2)
- YPEL5 (yippee like 5)
- NDRG1 (N-myc downstream regulated 1)
- H2AC6 (H2A clustered histone 6)
- MVP (major vault protein)
- STON1 (stonin 1)
- SCGB2A1 (secretoglobin family 2A member 1)
- PTGS2 (prostaglandin-endoperoxide synthase 2)
- IGFBP2 (insulin like growth factor binding protein 2)
- TSPAN7 (tetraspanin 7)
- GULP1 (GULP PTB domain containing engulfment adaptor 1)

Decreased expression (54):
CDK1, FEN1, SNRPF, DUT, NCAPG, DNAJB1, UAP1, CCNA2, SRSF3, AGPAT5, PLK1, SUV39H1, CDC6, NCAPG2, CXCL9, KIF2C, CENPU, KIF23, DLGAP5, TMPO, TACC3, KIF20A, GTSE1, JPT1, NME4,
DIO2, NOP16, CDC25A, ZW10, S100A2, CCNF, CDKN3, QDPR, EZH2, DUSP14, CEP55, NKX3-1, CCN1, PSMG1, FOXM1, PRC1, ANXA3, SKP2, LSM6, TRIP13, COPS7A, ANOS1, PBK, G3BP1, AXL,
BUB1, SPC25, FOLR1, TPX2

Set: BRD-A19248578_L5288-1MG_PC3_24.0_h_10.0_um
